Organism: Homo sapiens
Source: Enrichr library LINCS L1000 Chem Pert
Set type: genes differentially expressed after treatment with a drug or compound
Resource: https://clue.io/

Up-regulated or higher (114):
ENDOU IL22RA1 ADAP2 ZNF586 PHGDH ADH5 GUF1 CDC14B CHD8 ENSA ERLIN1 ACTG1 AP1M2 DRAM1 DICER1 CCND1 SPACA9 HSP90B1 GLP2R ATAD2 MAPKAPK5-AS1 PRKX PDLIM4 GCAT CD24
TGM2 ABI2 PSORS1C2 H2BC8 CDC45 ACAA2 CDHR1 ITGA4 FBXO9 CCHCR1 ENPP1 ZNF83 HNRNPAB ATP6V0A2 ARHGAP26 CEP85 CEP68 ASRGL1 MVB12B CILP AGK KLHL9 HEG1 SMC1A CCDC25
TBP CDC40 CCL25 TRIM13 CLU HDC SH3BP5 PPP1R14B ITIH4 KRT10 APMAP AP2S1 LYRM1 DKFZP434A062 HEMK1 KDM3A CBL PTK2B AAK1 PARD3 MARS1 DENND2D LOXL1 PLXDC1 ATG9A
TAF1D MIA2 GMPPA UBE2C ID4 PIGF ITGB5 ZSCAN12 COPZ2 COQ8A SERPINA6 HLTF TMEM230 HLA-DRA KDM4A HUNK CARMIL1 BAX NPAS1 NPHP4 ZNF821 ASMTL ARID1A HTR5A XPNPEP2
KCNS3 ZRSR2 C5 BTD HEBP1 ARHGAP25 BCR PKP3 CORO1A AKR1B1 SLC22A1 PSMD9 VAMP2 HSPG2

Down-regulated or lower (63):
CDC42BPA EYA2 BAMBI KDELR2 FKBP4 IL16 INHBA ARHGAP35 LSR DPP6 CTSD SGF29 SIRT3 PLXND1 SMNDC1 ALMS1 HESX1 ADAMTS7 COPB2 ATOX1 PSEN1 CLEC1B CRB1 CLN5 ECHDC1
ARID5B GATA3 UTP25 SLC25A16 HTRA1 RNH1 CHRNG IDH2 CLN3 BTF3 CCDC88A HOXD10 CHD3 SESN1 SKIC2 ATP6V1D FBN1 GIPC1 DNAJC4 GPD2 GPAA1 EGFR PLSCR1 NMT1 DSP
AK2 AQP1 FOXG1 CALU CTRB2 BBLN ELK4 RXYLT1 ART1 ALDOA AKR1C1 ALDH9A1 ATF7IP

Set: CPC006 SNUC4 6H-BRD-K52075040-44.4
